Organism: Homo sapiens
Source: Harmonizome dataset NIBR DRUG-seq U2OS MoA Box Gene Expression Profiles
Set type: drug perturbation
Association: gene-drug perturbation associations by differential expression of gene following drug perturbation
Measurement: gene expression by RNA-seq

Increased expression (1):
TMEM119

Gene set: BD-82-NF37_0.1uM
Dose=0.1uM (Novartis)
